# BRD-K36031198

Organism: Homo sapiens
Source: Harmonizome dataset LINCS L1000 CMAP Chemical Perturbation Consensus Signatures
Set type: small molecule perturbation
Association: gene-small molecule associations by differential expression of gene following small molecule perturbation
Measurement: gene expression by L1000 assay

Increased expression (298):
TRIM17, FBRS, EVL, CD3G, WWOX, XIC, TIMM22, CD8A, HOOK2, RPS28, PFDN1, GPR65, ACBD4, TSPAN12, KLRB1, INHA, FASLG, KIF20B, GDF2, NUBP2, EFR3A, MYOG, GPRC5C, NCR3, UNC5B,
TXN2, TZMP1, KCTD5, MST1, CD160, GPR162, APOC1, HMGB1, PTPRD, MXRA8, RXRA, BRME1, MINDY1, ACP6, FAM110D, ZNF22, IGSF1, HDC, PDE4D, FCER1G, EGOT, SLC4A4, CPVL, BCL11B, LCP2,
PTGDR2, MLLT11, PDGFD, RPL39, ZBTB25, PECR, MAP2K5, CD48, INTS13, TCF15, MSH3, AJAP1, IL2RB, SLC7A9, SALL2, SLC22A13, CORO1A, LIPF, FKBP11, DPP6, NUDT7, GNLY, BRD7P3, IGHMBP2, BEST2,
TNPO2, P4HTM, PGM5, TEX10, AGPAT5, ZNF711, PTCRA, NECTIN3, ZNF692, H2AC25, ARHGEF10, ATP11B, SSBP2, HYDIN, TCEAL9, KCNAB3, BASP1, FAM153A, PRUNE2, PRDM11, CD2, NKG7, ARHGAP15, ALKBH4, KBTBD11,
C1QTNF3, NPAP1, KIR3DL3, FOXN1, RITA1, SSX3, VAV3, GGA1, KLRK1, HES1, NECAB2, EPHA4, MORF4L1, ARHGDIB, GAST, LRRC14, ACSBG1, CSNK1A1, SACK1E, BTNL3, MLF2, KLRG1, RAB3IL1, N4BP3, CCSER2,
N4BP2L1, HMX1, PPP2R5D, PIK3C2B, REXO2, CCDC28B, THAP11, NR3C1, GABRR2, MAPK10, HHLA1, CEBPD, IGFALS, RTL8C, G6PC2, SDHAF3, PMFBP1, RABEPK, HLA-DOA, SLC25A23, MOS, ARVCF, KYAT1, KDM4C, AQR,
BBOX1, AGRN, HRH2, TG, ST3GAL5, DTX3, KDELR3, CGB3, KRT10, H1-6, DECR2, MBNL3, SATB2, MATK, COPS7A, AKAP8, ZNF384, CCL25, ZKSCAN3, SLC39A1, CAPN11, MVB12B, RCBTB2, PCDHB3, CSDC2,
CDH6, PDE1B, GALK2, ADM2, ZNF646, RAB11FIP3, MIPEP, ERBB2, ZWILCH, CXCR1, CREB3L1, TMEM161A, ECE2, SEMA6C, HSD3B1, PURA, FABP2, ING4, IL4R, AGPAT3, DYNC2H1, SYDE1, SALL1, UGT2A3, SNRPA1,
PTPRM, ASMT, SLC6A13, APBB3, CBLIF, MRPL36, KCNJ16, CORO7, TRPV5, DZIP3, MNX1, STRAP, AASS, SNCAIP, CCDC106, CLK4, XRCC4, H2BC13, BOK, EIF2D, CREM, ALKBH1, GJD2, SPEN, TESC,
GLYR1, CHCHD3, MTHFS, CD1E, ST20, CD53, KRT31, SMO, UQCR11, SHARPIN, CDH7, ABL1, GBX1, GREB1L, NOP10, PRDM1, KANK1, EPN2, IL2RG, SESN1, TNF, RNGTT, AVP, SNHG14, PDLIM4,
ATP4B, ING3, IQGAP2, SMPDL3A, INAVA, FMO4, MACROH2A1, TTC33, ADAM30, GNA11, PPP2R2B, BTBD1, GZMA, CLDN6, CD5, CCR8, HOXC11, RPL4, FOXL1, AGAP2, RASGRP1, ENTPD2, PRLR, LINC01260, KAT2A,
CD300A, PHYHIP, BMP7, LIN7A, KIR2DL1, NRSN2, CACTIN, LYZ, RPE, SOS1, TMEM59L, RBM19, NNT, SLC22A14, MYL1, HS1BP3, CASP5, COCH, ZNF37BP, LCP1, TMED3, PDSS1, CTSW

Decreased expression (176):
TIMP1, CCDC22, NCBP2, DNASE1L1, GPKOW, RND3, PLAAT1, PTHLH, GNL2, ACVR1, NUDC, COX7A1, SLC4A1AP, ZNF587, SEMA4F, SLC2A6, CPT1A, PHACTR4, KIAA0040, MARCHF1, ATOSB, MCCC1, EEF1A2, SART1, NDNF,
TCEA2, GOLM1, CDK16, CKMT2, NISCH, DHX8, POU4F1, HMGCL, PTPN6, SARS1, PHLDA2, FOSB, IL13RA2, BAZ1A, TCEAL4, ADIRF, KIF22, INSL6, COG4, KLHL36, RRP8, GOLGA3, PEF1, FTSJ1, PELP1,
THAP9-AS1, TSN, TUBA3D, PTPRU, RBM15, EMP1, EFHD1, MCL1, TIMM17B, SPTLC2, FLII, MAP3K5, BCKDHA, MYL2, PAK2, ARAF, NFIL3, MID1IP1, TMPRSS4, CDV3, GAA, BNIP3L, AZGP1, PHKG2, CCDC68,
CEBPG, PRICKLE3, ZNF701, STEAP3, FN3KRP, HSPB3, DDAH2, SLC25A4, TP53I3, PQBP1, SH3BGRL3, RBM10, ITIH3, APPBP2, ATP6AP1, NNMT, ITGA5, GOLGB1, HCCS, TOR3A, PARP1, TCP11L1, PLP2, CTC1, WDR13,
HNRNPDL, TNNC1, SPAG7, CCN2, FANCA, MCUR1, ETFB, QSER1, PLAGL1, GHR, LSG1, HDAC6, WASF2, WDR45, LRRC8B, ENG, PYGB, FERMT2, SRPX, FIP1L1, TFPT, FAM50A, ARSJ, ZNF586, MAP1S,
CARTPT, HS3ST1, GAPDHS, TSC22D3, ARFIP1, YEATS2, KIF3C, SETX, CYTH2, NARF, KLF2, LTBP2, GRB14, CACNG4, LAMP1, YIPF3, OGFOD1, ELF4, SYT13, PAPSS2, CFD, EIF2B5, PTH2R, CNKSR1, SLFN12,
DDX43, SLC35A2, EDC4, CCS, PPP1R7, GREB1, CAMK1D, HLX, KLHDC2, NDUFB2-AS1, PDE2A, PTPN14, PVR, COL4A3, SH3BP5, CH25H, ALAS1, HCP5, NUP43, CELSR2, TBC1D9, YTHDF2, CPSF4, ZBED5, TRIM27,
DDX52
